BRD-K68185022_Ursolic Acid_MCF7_6.0_h_70.07_um
Homo sapiens, Harmonizome dataset LINCS L1000 CMAP Signatures of Differentially Expressed Genes for Small Molecules

Set type: small molecule perturbation
Association: gene-small molecule associations by differential expression of gene following small molecule perturbation
Measurement: gene expression by L1000 assay

Increased expression (40):
- XIST (X inactive specific transcript)
- CDC42EP3 (CDC42 effector protein 3)
- PEG3 (paternally expressed 3)
- CXADR (CXADR cell adhesion molecule)
- MYC (MYC proto-oncogene, bHLH transcription factor)
- VEGFA (vascular endothelial growth factor A)
- THBS1 (thrombospondin 1)
- LGALS4 (galectin 4)
- HMGCS1 (3-hydroxy-3-methylglutaryl-CoA synthase 1)
- PHLDA2 (pleckstrin homology like domain family A member 2)
- SNAI2 (snail family transcriptional repressor 2)
- KLF5 (KLF transcription factor 5)
- LDLR (low density lipoprotein receptor)
- GATA6 (GATA binding protein 6)
- DDIT4 (DNA damage inducible transcript 4)
- JAG1 (jagged canonical Notch ligand 1)
- NEB (nebulin)
- SERPINA1 (serpin family A member 1)
- CD9 (CD9 molecule)
- INSIG1 (insulin induced gene 1)
- S100A14 (S100 calcium binding protein A14)
- SERPINB5 (serpin family B member 5)
- RNF128 (ring finger protein 128)
- BTG1 (BTG anti-proliferation factor 1)
- TMEM158 (transmembrane protein 158)
- CCN1 (cellular communication network factor 1)
- ATF3 (activating transcription factor 3)
- MSMO1 (methylsterol monooxygenase 1)
- SHB (SH2 domain containing adaptor protein B)
- CD55 (CD55 molecule (Cromer blood group))
- SEMA3C (semaphorin 3C)
- S100P (S100 calcium binding protein P)
- KRT15 (keratin 15)
- HSPA6 (heat shock protein family A (Hsp70) member 6)
- IER3 (immediate early response 3)
- BTG2 (BTG anti-proliferation factor 2)
- FOXO3 (forkhead box O3)
- DUSP4 (dual specificity phosphatase 4)
- SLC2A6 (solute carrier family 2 member 6)
- FN1 (fibronectin 1)

Decreased expression (17):
1060P11.3, BMI1, CD59, CEBPA, DDX3Y, EIF1AY, HACD2, HLTF, HOXC6, MSX1, NPR3, NPY, OLFM1, PTDSS1, RNF167, RPS4Y1, SFPQ
